Gene set: TNFRSF13B
Species: Homo sapiens
Database: Harmonizome dataset LINCS L1000 CMAP CRISPR Knockout Consensus Signatures
Description: tumor necrosis factor receptor superfamily, member 13B. The protein encoded by this gene is a lymphocyte-specific member of the tumor necrosis factor (TNF) receptor superfamily. It interacts with calcium-modulator and cyclophilin ligand (CAML). The protein induces activation of the transcription factors NFAT, AP1, and NF-kappa-B and plays a crucial role in humoral immunity by interacting with a TNF ligand. This gene is located within the Smith-Magenis syndrome region on chromosome 17. [provided by RefSeq, Jul 2008] (NCBI Entrez Gene Database, 23495)
Link: https://ncbi.nlm.nih.gov/gene/23495
Set type: gene perturbation
Association: gene-gene associations by differential expression of gene A following perturbation of gene B
Measurement: gene expression by L1000 assay

Increased expression (249):
CXCL9, TIMM22, SLC38A1, CYP1B1, S100A8, CXCL13, FST, S100P, LYZ, CSTA, DSE, CITED2, ARNT2, SDC1, CHI3L1, ALDH2, CIAO3, MMP9, PPP3CB, MYBL1, HBD, ANO10, S100A9, SPOCK1, SLC37A4,
ANPEP, DNAJA3, SNCA, TNFAIP8, JCHAIN, SIRT3, ERI2, CCL19, PRKAR2B, CD9, COMP, RXRA, AMIGO2, ELANE, TARP, CTNND1, TPSAB1, CKAP4, IMPA2, PLA2G4A, EREG, CHST2, MAD2L1, GZMK, GLS,
SGMS1, CSGALNACT1, OLFM4, SVIL, NPM3, MICAL2, PPP1R3C, COQ8A, SLC6A8, PFKM, LTF, SMCO4, ADAM9, CLEC10A, CERK, DSP, MARCHF8, MNDA, CCNB1, TBC1D9, LCN2, MCTP1, SOCS5, SULF1, ADAMDEC1,
TMEM158, APMAP, GALNT1, LRRC15, VCAM1, LGALS2, AKR1C3, CST7, IL7, ASB13, ALAS2, BMI1, DEFA4, CLGN, P3H2, PYGB, ZBTB18, BASP1, MB, DBF4, NMU, ATF1, AIMP1, S100A12, SAXO6,
VNN1, PHTF2, ARHGAP22, CPE, KAT2B, INSIG1, TMEM38B, H1-0, ASNS, SLC3A1, MGAM, GNAO1, MTCL1, NCAPD2, LDOC1, VTCN1, AURKA, PRSS8, CAV1, CRLF1, MCUB, CAMP, MPO, DMXL2, CROCCP2,
MIOS, AHSP, SPART, CILP, GALNT10, PLOD2, ACO1, CHN1, CEL, STEAP1, TMEM165, ZEB1, ECT2, NVL, NFE2, FHOD3, DEK, CXCL11, RACGAP1, UGP2, POLG2, ACP3, RRM2, PDGFRA, CCR2,
DHCR24, PTGER3, LGR4, TMT1A, ODC1, CEACAM8, KCNS3, NPR3, RAD51AP1, MRPS12, TFEC, USP1, SOCS1, RNASE2, KRT81, BLNK, ZNF544, MCM6, PPL, PLEKHF2, FGL2, JAG1, ID1, TMEM106C, SLC4A1,
DIPK1A, TMEM147, CREB1, TRIB3, PLN, IFRD2, CEMIP, NOL11, GNA11, POU2AF1, HMGN4, TRIB2, CRISP3, TPM4, PRKCI, TXNDC9, PKP4, DCK, PLA2G7, TMEM14B, NFE2L3, DLGAP5, KDELR2, DHCR7, HDAC4,
ENPP2, RANBP1, OAT, PDZK1IP1, PSPH, ZNF239, FAM13A, PLXNB2, PLBD1, CSF2RB, HHEX, RIN2, STK39, BPI, CCNA2, P4HA1, NXN, CCDC92, AZU1, IGFBP1, FEZ2, GSAP, ADO, CD320, GET1,
HTRA1, ALG6, SUB1, KIF15, ACTA1, EEF1E1, ZMYM1, LBR, KIF18B, NDUFA5, EVI2A, RTN2, DLK1, TFRC, TMEM106B, SEMA3C, GZMA, ANGEL2, SULT1C2, KIF11, SDHAF3, PYROXD1, GAS1, MICU2

Decreased expression (249):
GNAS, IFI27, MX1, IFIT1, CXCL14, IFI44L, IFI6, RBM34, TCIM, FABP5, ISG15, SNX11, IFIT3, OAS1, ATF3, CXCL8, OXTR, OAS3, SCD5, SP110, CXADR, CYP4B1, ARID4A, SCGB2A1, HSPA1A,
OAS2, IFI16, EDN3, RGCC, IFI44, PODXL, LAMP3, TAC1, GOLGA8H, TENT5A, CRIP1, HEY1, LGALS3BP, CES1, MGLL, CD93, A2M, HSPB8, NID1, MX2, RET, MSX1, TNFRSF10B, DEFB1, MBD1,
NOLC1, PRAME, UCHL1, LCP1, MGP, MEN1, APOLD1, C3, CHEK2, ISG20, PLTP, BST2, TPPP3, RFTN1, CDKN1A, KLF6, TMEM47, MMP10, ANOS1, CLIC5, LRRFIP1, RGS5, HLA-B, HOXB7, PMAIP1,
GMFG, MXRA5, LRRN3, SP100, CSRP2, SAT1, TSPAN3, AQP3, RSAD2, ARHGEF6, LAPTM5, CRK, TUBB2B, EGFL6, GPM6B, MSLN, RRAD, SOX11, AQP1, TGFBR2, TMEM255A, SRPX, FAM107A, NRN1, PLAUR,
OPHN1, IGF2BP3, PLAT, TNFSF10, ABCA8, PITX3, XAF1, TMEM176B, GTF2H2B, CDH6, TXN, TAGLN2, S100A10, LGALS9, MAFB, SPARC, PARP12, TGFBR3, BTG3, UCP2, MYH11, STK10, ZMAT3, CLDN5, NEBL,
IER5, OASL, SMAD3, FOXG1, CX3CL1, LINC00623, TUBA1A, MAGEA3, PSMB8, TMEM176A, PRSS23, AGT, UBE2L6, HERC5, MTUS1, PMP2, MVP, NTRK2, ARHGEF3, CEACAM1, EIF2S3, PLAAT3, SCGB2A2, GPC3, ZDHHC11,
FLRT3, DNAJB2, FGF9, COX4I1, OLFML2A, JAM3, TMEM100, HSP90AA1, EIF5A, CREM, HSP90B1, ITM2A, LAMA2, OLFML3, U2AF1, FCGBP, IRF7, MAGEA12, CDH2, EMP1, SYBU, TCTN2, FBXL12, HMOX1, HERC6,
PABPC3, IGF2BP2, SLC2A3, GEM, BDH2, FGB, MEOX2, GUSBP3, CASP2, GSTK1, MSN, SLC2A10, TCN1, COQ10B, RBMS1, AQP4, ARHGDIB, AKAP12, TNFAIP3, MT1E, LIF, CH25H, KLF4, ITPRID2, MYO1C,
MUC16, OXA1L, HEATR1, BBOX1, RCAN1, FBLN5, ANO1, SLPI, TRIM22, RPL36, SPRY4, CHMP2A, NFKBIA, MPPED2, BEX1, COCH, RELB, CST1, HSBP1, DAXX, MT2A, CDH5, ASRGL1, RHBDF2, TFPI2,
OSTF1, JPT1, ACKR3, PFDN2, PPP2R2B, ACTB, MT1X, CYBA, MATN2, SWAP70, RPS27L, HSPA6, PDZD2, IGF1R, COX5A, DDX11, FOLR1, RASSF2, CA12, CD70, PNN, RRAGD, SMARCE1, B2M
